Gene list: GSE239844 6 V 2 CRIZOTINIB HUMAN
Species: Homo sapiens
Database: Enrichr library RummaGEO DrugPerturbations 2025
Study: GSE239844
Set type: genes differentially expressed after treatment with a drug or compound
Resource: https://rummageo.com/

Up-regulated or higher (382):
ABHD2, ABO, ABRACL, ACAD11, ACAP2, ACTG1, ACTN1, ACTN4, ACTR1A, ADAM21, ADAM8, ADGRF1, ADTRP, AFDN, AK3, AKAP13, ALDH1B1, ALDH4A1, ALDH6A1, AP1M2, APBA2, AREG, ARHGAP8, ARHGEF28, ARIH1,
ARL3, ARL8A, ARMCX1, ARMCX3, ARPC5, ASPNAT, ATP6AP1, ATP6V1G1, BAG1, BBS2, BBS4, BCAP31, BCAR1, BCAS4, BCL11A, BCORL1, BDH1, BDKRB2, BEX4, BKGD, BLCAP, BRD10, BTBD1, C14orf39, C2CD2L,
CAMLG, CAMSAP2, CAP1, CAPN13, CAPN2, CAPNS1, CAPZB, CARMIL2, CASP7, CASP9, CAVIN2, CBX6, CCS, CD276, CHST10, CIPC, CNDP1, CNKSR1, CNN2, CNPPD1, CNRIP1, COL6A2, COPA, CORO2B, CPNE7,
CPQ, CRYZL1, CST7, CSTB, CTC1, CYB5R1, DAPK3, DAPP1, DCAF5, DDX43, DELE1, DHDDS, DHX34, DLL1, DMKN, DNAAF9, DNAI4, DNASE1L1, DNMBP, DSTN, DTD1, DUSP5, DVL3, DYNLT3, EDC3,
EEF1A2, EEF2, EHD4, EIF3L, EMD, EMX1, ENDOD1, EPS8L1, ESR1, FAM219B, FAM229B, FAM3A, FAM50A, FAN1, FBXO10, FKBP1A, FLNA, FMNL1, FOXI3, FOXO3, FRK, GABRB3, GABRE, GAL3ST3, GALT,
GCC2, GDI1, GLOD4, GOLGA8O, GSTT1, GVQW3, H2AC4, H2BC4, HADHA, HADHB, HLA-A, HOXA1, HOXB5, HOXB6, HOXB7, HOXD4, HSD17B11, HSPG2, IDH3G, IFT74, IGSF8, IL10RB, INTS6L, IRGQ, JOSD1,
JRKL, JUP, KAT14, KATNIP, KCNF1, KCNN4, KDM5D, KIFAP3, KLF13, KLHL20, KRT81, L3MBTL3, LACTB, LAMA4, LARP1, LDAF1, LDOC1, LHX1, LPP, LRIG2, LRRC57, LRRC8A, LRSAM1, LY6K, LY75-CD302,
LZTR1, MAPKBP1, MAPRE3, MARK1, MAVS, MCCC1, MED15, METRN, MFSD1, MGA, MGST3, MIA3, MILR1, MINDY1, MINK1, MIPEP, MKRN3, MORC2, MORF4L1, MRI1, MSX2, MTARC2, MTMR1, MUC13, MYL9,
MYOT, MYPN, MYSM1, N4BP1, NADSYN1, NALCN, NBEAL2, NBPF3, NCOA4, NDUFA1, NDUFS2, NEK11, NKX3-2, NPHP3, NRBP1, NSFL1C, NUDT16, OCRL, ODF2L, OGT, OOEP, OPTN, OR13A1, OSR2, OTUD7B,
OVOL2, PAFAH1B1, PANK2, PAX8, PDCD4, PDLIM5, PDLIM7, PEAK1, PEX11A, PEX11B, PHKB, PIK3CG, PLD2, PNPLA3, POF1B, POGZ, POLGARF, POPDC3, PPCDC, PPIP5K1, PPP1R13L, PPP2R1A, PRICKLE3, PRKAB2, PRMT2,
PRNP, PRRC2B, PSEN2, PSMD4, PSME3IP1, PTGES2, PTPRB, PYGB, QKI, RAB13, RAB32, RAB4A, RAB9A, RABL2A, RAG1, RAMAC, RAPGEF1, RASAL2, RBM45, RBMS3, RBMX2, RCOR3, REP15, RGPD1, RGS10,
RMND5A, RNASEL, RNF14, RNF222, RPL26, RPL39, RPS14, RPS17, RPS27, RPS4Y1, RRBP1, RSU1, RTL8A, RTL8C, RUFY2, RUSC2, SDCBP, SEC14L5, SENP8, SETD6, SETDB1, SH3BP4, SHANK2, SLC12A6, SLC17A5,
SLC20A2, SLC26A2, SLC2A11, SLC38A7, SMARCA2, SMIM33, SNRPN, SNX4, SOX13, SP140L, SPAG7, SPTLC3, STK11IP, STK35, SUN2, SUPT5H, TAGLN, TANC1, TANGO2, TBC1D32, TBCB, TBCEL, TFPT, THOC5, TLCD5,
TLN1, TMED3, TMEM242, TMEM40, TMEM65, TMOD2, TNNI3, TOB2, TOX2, TOX4, TP53BP1, TPCN2, TPD52L1, TPM1, TRIM10, TRIM15, TRIM52, TRIP4, TTC19, TTC9, TUBGCP2, TUFT1, TUG1, UACA, UBAP2,
UNC45A, UPF3B, USP43, USP54, UST, UTRN, VPS16, VPS53, VSTM1, WDR55, WNT5B, XIAP, ZBTB5, ZFC3H1, ZFHX4, ZMYND15, ZNF112, ZNF28, ZNF280B, ZNF320, ZNF33B, ZNF432, ZNF436, ZNF512B, ZNF592,
ZNF594, ZNF624, ZNF75D, ZNF765, ZNF888, ZSWIM7, ZXDB

Down-regulated or lower (732):
ABCA4 ABCA8 ABCC3 ABHD11 ABHD8 ACE ACP5 ACSL3 ACSS3 ACTR3B ACVR1B ADAMTS1 ADCY1 ADGRF5 ADGRG2 ADNP2 ADSS1 AFG3L2 AHCYL2 AKAP1 AKT1 ALDH2 ALKAL1 ALOX15B ALPK3
AMACR AMN AMT ANKIB1 ANKRD12 ANKRD7 ANO5 APLN APOBEC3D AQP3 AQP7 AREG ARF6 ARHGEF7 ARL4A ASH2L ASPH ASRGL1 ATOH8 ATP11A ATP1B2 ATP6V1C1 ATP8B2 ATP9B AVL9
AZGP1 B3GNT8 BAZ1B BCL7B BET1 BEX2 BIN3 BMP4 BNIP3L BRAF BRD9 BRIX1 BRPF3 BRSK1 BTBD6 BUD23 C12orf43 C16orf89 C17orf75 C1GALT1 C2orf72 C5orf34 C8orf33 C8orf48 CACNA1E
CACNA2D1 CAND2 CAPN9 CASD1 CASP2 CBR1 CBX3 CCDC127 CCDC25 CCDC3 CCDC34 CCDC88A CCDC88C CCM2 CCN4 CCND2 CCT5 CD70 CDC25B CDC25C CDC42EP4 CDC50B CDCA7L CDH24 CDK4
CDKN2C CDKN3 CEACAM5 CEACAM6 CENPA CEP192 CEP72 CEP76 CERKL CFAP20DC CFAP418 CFAP92 CFTR CHCHD2 CHCHD3 CHCT1 CHDH CHLSN CHMP2B CHMP4B CHMP7 CHN1 CHRAC1 CHST6 CHURC1-FNTB
CKS2 CLDN12 CLEC11A CLPTM1L CLTRN CMBL CNKSR3 COA1 COL1A1 COL28A1 COL2A1 COL9A3 COMMD10 COPRS COPS6 COQ2 COX11 COXFA4 CPEB1 CPLANE1 CPSF4 CR2 CREB3L2 CTSB CUL1
CWF19L1 CYB5A CYFIP2 CYP27A1 CYP2C18 CYREN CYTH3 DAAM2 DARS1 DBF4 DDB2 DDHD1 DDHD2 DENND5A DEPDC7 DLC1 DLGAP5 DNAAF2 DNAJA4 DNAJC21 DNAJC25 DNALI1 DNPEP DPEP2 DROSHA
DSCAM DSPP DUS3L DUS4L DUS4L-BCAP29 DUSP15 DUSP4 DUSP6 DUSP7 EDNRA EFEMP1 EFEMP2 EFS EGFL7 EGFR EGR4 EIF2AK1 EIF4EBP3 ELAVL2 ELOC EMP3 ENO2 EPDR1 EPHA3 EPHX1
EPOP EPPK1 ERI1 ERN2 ETFB ETV4 EVC EVX1 EXOC3 FAM131C FAM133A FAM174A FAM177A1 FAM221A FAM222A FAR2 FBLN1 FBXL7 FBXO27 FBXO43 FEM1C FGFR1 FIBCD1 FIGNL2 FIS1
FMNL2 FMNL3 FN1 FNDC4 FNDC5 FSBP FZD4 FZD9 GAL3ST1 GALE GASK1B GATAD1 GCAT GCG GCHFR GCLC GCNT4 GDF7 GIT1 GLB1L2 GLS2 GMNN GNAI1 GNAL GNB4
GOLPH3 GPC3 GPN3 GRAP2 GSDME GSR GSTM1 GTF2IRD1 H2AZ2 H3C7 HABP2 HAUS1 HAUS4 HCAR2 HHIPL2 HMGCS1 HMGN2 HNRNPC HOPX HPCAL4 HPGD HS3ST3A1 HSD3B7 HSPA4L HTR3A
HTRA1 HUS1 HYCC1 ICE1 IFRD1 IGFBP3 IKZF3 IL17RB IL20RA IL31RA IMPA1 IMPA2 INSYN1 INTS15 ISYNA1 ITGA9 ITGAL ITPKA JPH1 KAT2A KAZALD1 KCNIP1 KCNIP3 KCNK17 KCNK5
KCTD12 KCTD15 KCTD8 KDELR3 KHDRBS3 KIAA1549 KIF13A KLHDC8B KLHL7 KRT13 KRT20 KTN1 L2HGDH LDHB LGR6 LIX1L LMBRD2 LMO1 LNX1 LONP1 LONRF1 LPCAT1 LPCAT3 LPIN2 LRFN1
LRP12 LRP3 LRRC3 LRRCC1 LSM5 LYNX1 MAD2L2 MAF1 MAGEB6 MAGED4 MAGEH1 MALRD1 MAN1A1 MAOA MAP2K6 MAP4K2 MAPK13 MAPK1IP1L MAPRE2 MAPT MARCHF6 MBIP MCTP2 MDH2 MDM2
MED10 MEPCE METAP1 MICAL2 MICALL2 MIMS1 MIS18BP1 MKLN1 MMP12 MMP16 MMP28 MORC4 MRM2 MRPL36 MRPS15 MRPS30 MRPS33 MRS2 MTFR1 MTHFD1 MTMR12 MTRR MTSS1 MYH10 MYL6B
MYO10 MYO1G MYO3A NAA16 NAA40 NADK2 NAP1L2 NAPG NAPRT NBPF4 NCAPG2 NCKIPSD NDNF NDRG1 NDUFA5 NDUFAF3 NDUFB2 NDUFS6 NECTIN1 NELFCD NFYB NGDN NIF3L1 NIPBL NLGN1
NLRP2 NMU NNT NOG NOTCH1 NPNT NPPC NPRL3 NQO2 NSUN2 NT5DC2 NUDT1 NUDT16L1 NUP155 NUP35 NUP54 OLFML1 OLIG1 ONECUT2 OTULIN OTULINL OXCT1 OXR1 P4HA1 PAG1
PAIP1 PALM PALM3 PARD6G PARP2 PAX2 PCDHB16 PCDHB2 PCDHB3 PCOLCE PCP4L1 PDAP1 PDCD6 PDE7A PDE9A PDGFD PDIK1L PDPK1 PEPD PFKFB4 PFN2 PGAP2 PGBD1 PGK1 PHF20L1
PHF21B PHYHD1 PIAS2 PIP4K2B PLAAT1 PLCB4 PLCD3 PLTP PNMA2 PNMA3 PNMA8A PNMA8B POC5 PODXL2 POLDIP2 POLR2J POLR2K POM121 POM121C POM121L2 PON3 PPP1R1B PPP1R3G PPP2R5E PRDM16
PRKAA1 PRKAR2B PRKCA PRKCH PRKRIP1 PRSS36 PRUNE2 PSMG2 PTGR1 PTGR3 PTK2 PTPN2 PTPN3 PTPRM PYGO1 QNG1 QPRT RAB15 RAB27B RAB38 RAD17 RAI14 RALGAPA1 RARRES2 RASGEF1A
RASGRP2 RASL10B REPS1 RGS17 RHBDL3 RHEB RHOBTB2 RICTOR RIMOC1 RMDN1 RND2 RNF138 RNF157 RNF180 RNF19A RPL17-C18orf32 RPL36AL RPL37 RPP14 RPS20 RPS6KA1 RRAD RRM2B RTL5 RTRAF
S100A4 SACK1H SAMTOR SAPCD2 SAV1 SCN1B SCRIB SDC2 SDHA SDR16C5 SEC14L6 SEL1L3 SEMA3D SEMA5A SENP3 SFMBT1 SFTPB SFTPC SGPP1 SH3GL2 SHE SHF SHH SIGLEC15 SIM2
SKAP2 SLC12A3 SLC17A9 SLC1A7 SLC22A31 SLC25A13 SLC25A19 SLC25A46 SLC28A3 SLC29A4 SLC30A9 SLC35E1 SLC38A4 SLC39A4 SLC39A8 SLC40A1 SLC43A3 SLC45A3 SLC6A11 SLC6A6 SLC6A8 SLC9D1 SLF1 SLFN13 SLURP1
SMAD2 SMAD4 SMCHD1 SMN2 SNAPC1 SNRNP48 SNRPA1 SNX13 SOAT2 SOD3 SOX15 SOX6 SPAG1 SPDEF SPMIP8 SPRY2 SPTSSA SRD5A1 SRSF12 SSRP1 ST3GAL1 ST3GAL5 ST6GALNAC3 STEAP1 STEAP1B
STMN3 STMP1 STRADB STUM SUB1 SUPT16H SVIP SYCE2 SYT3 SYT9 TAF6 TASOR TBC1D3G TBCD TBX15 TCEA1 TCF7L2 TCFL5 TENM4 TENT4A TFCP2L1 THEM5 TIMM21 TIMM9 TIMP3
TIPE1 TLCD1 TM7SF3 TMA16 TMEM168 TMEM170B TMEM171 TMEM184A TMEM200B TMEM231 TMEM237 TMEM248 TMEM71 TMEM97 TMSB15B TNFSF9 TNNT1 TOGARAM1 TOMM7 TOP1MT TPI1 TRAM1L1 TRERF1 TRIM24 TRIM58
TRIM6-TRIM34 TRIM7 TRIM9 TRMT112 TRMT5 TSHZ1 TSPAN12 TSPEAR TTC28 TTI2 TUB TUBGCP3 TYW1B UBE2D4 UCHL1 UPP1 UQCC2 UQCC3 URGCP USP44 UTP18 VAPA VEZF1 VKORC1 VKORC1L1
VSIG10L WASF3 WDR70 WDR89 WRN XK XPOT YARS1 YBX2 YES1 YKT6 ZBTB35 ZC3HAV1L ZC3HC1 ZCCHC9 ZCRB1 ZDHHC15 ZDHHC4 ZFP41 ZFP82 ZNF10 ZNF197 ZNF253 ZNF268 ZNF300
ZNF398 ZNF420 ZNF433 ZNF440 ZNF442 ZNF502 ZNF518B ZNF528 ZNF544 ZNF569 ZNF57 ZNF570 ZNF572 ZNF610 ZNF622 ZNF625 ZNF655 ZNF680 ZNF706 ZNF711 ZNF727 ZNF77 ZNF799 ZNF813 ZNF823
ZNF875 ZNF878 ZNF879 ZSCAN12 ZSCAN18 ZSCAN23 ZSCAN5B
